# Fluphenazine-22 mg/kg in Corn Oil-Rat-Heart-3d

Organism: Rattus norvegicus
Source: Enrichr library DrugMatrix
Set type: genes differentially expressed in rat or human cells and tissues after a compound
Resource: https://ntp.niehs.nih.gov/drugmatrix/

Up-regulated or higher (311):
Slc4a3, Ghdc, Acadvl, Vegfa, Ivns1abp, Cidea, Pdk1, Adamts1, Git1, Junb, Cops2, Smad5, Tpd52l1, Pde4dip, Cavin1, Swi5, Hmgn3, Spcs3, Egr1, Nedd4, Sparcl1, Pdk4, Oas1k, Icam2, Pias2,
Pan3, Bzw2, Chrna1, Glul, Sorbs2, Slc38a3, Ppp1cb, Acads, Use1, Hp1bp3, Dhrs7c, Ibsp, Klc1, Fzd5, Mims1, Ctbp1, Mgat3, Katnbl1, Abcc1, Ackr3, RGD1561181, Usp33, Ogt, Klf9, Mtus1,
F3, Pfdn5, Sert1, Mfge8, Depp1, Gsta2, Resf1, Cisd1, Irf7, Hadhb, Selenow, Pdia3, Apoo, Tmem65, Rbm10, Ctsd, Dennd2b, Rps15, Hprt1, Tep1, Sdcbp, Anp32e, Sik1, Rpl10, Ppfibp1,
Ndufv2, Sult1a1, Esam, Slc25a3, Dennd5a, Rab11b, LOC100125365, Rpsa, Dek, Clpx, Lix1l, Arl8b, Txnip, Napa, Rbm39, Mmp14, Nr0b2, Sesn1, Pccb, Tsc22d1, Ppp1r3c, Morc3, Chst10, Slc16a1, Cryab,
Hspa5, Enc1, Rps8, Rrad, Pecam1, Tprg1l, Dapk1, Jun, LOC120101643, Fbxl5, Rhot1, Echs1, Cd36, Ak3, Dkk3, Gpihbp1, Mlycd, Zfp36, Etnk1, Nexn, Pgam1, Baat, Ckm, Arfgef1, Acadm,
Mrps5, Acacb, Uso1, Trappc13, Pdlim3, Ybx1, Ccn2, Sec31a, Nptxr, Msl3, Eci3, Arhgap21, Pklr, Ece1, Selenop, Slain2, Ppp2ca, Rb1, Btg2, Faap24, Tln1, Efr3a, Rpl10a, Tmod1, Acsl1,
Hspb8, Tnfsf12, Spry1, Plcg1, Acox1, Dusp7, Acaa2, Pmpca, Atp5pb, Ier2, Ifngr1, Psmd2, Ap2m1, Shank3, Hnrnpk, Ctla2a, Sdhd, Mylk3, Pgk1, Fat1, Msh2, Lcp1, Cdk11bl1, Nr1h2, Gstp1,
Pabir1, Slc12a7, Gfpt2, Lmod2, Tfam, Pitrm1, Dsp, Eif5, Amfr, Vps51, Ifrd1, Hsf1, Col6a1, Fhl1, Fabp4, Cox5a, Gmpr, Arl6ip5, Fyttd1, Eif2s1, Abra, Rheb, Tmed2, Atf3, Ube2b,
Cebpd, Herpud1, Cpt1b, Rab11a, Atp1b1, Rmnd5a, Clk4, Ifit3, Atp5mc2, Adam10, Itgb1, Lsm14a, Phldb1, Ss18, Rab11fip5, Enpep, Ldhal1, Mrfap1, Timm10, Smim7, Npm1, Fam76a, Irf2bpl, Rps6, Per1,
Tceal9, Urod, Retsat, Penk, Srsf5, Atp5po, Mfn2, Agrn, Tpt1, Sypl1, Qki, Cs, Lamb2, Tcp11l2, Sod1, Hmgb1, Dock9, Plat, Ankmy2, Gja1, Csrp3, Hspb6, Nnt, Crat, Mybpc3,
Pdk2, Bag3, Pts, Atp5f1c, Mtmr6, Ezr, Eif5b-ps1, Sptbn1, Lmcd1, Egln1, Cycs, Ppp2cb, Srsf11, Snw1, Psma5, Eif3h, Xirp1, Alpk3, Slc25a4, Wsb2, Slc38a2, Adra1b, Plec, Man2c1, Canx,
Jam2, Hmga2, Anxa5, Nek9, Vdac2, Cox6a2, Myh9, Pnpla2, Ip6k1, Ybx3, Capn15, Tgm2, Bckdk, C1qc, C1qbp, Arf4, Wdr13, Acadl, Rack1, Hspb7, Nek7, Hnrnpa1, Prpf6, Rps3a, Pcyt1a,
Map4k3, Sorbs1, Cyp4b1, Macroh2a1, Ldaf1, Arhgap18, Nlgn2, Cox7b, Decr1, Bri3, Sparc

Down-regulated or lower (289):
Acat1, Acta1, Acta2, Adora3, Adprhl1, Adprs, Ahdc1, Akr1b1, Akt2, Alas1, Alas2, Anapc11, Aoc3, Apln, Apoa1, Apoe, Araf, Arid2, Arl2bp, Arpc1a, Atp5f1a, Atp5f1d, Atp5mc3, Atp5mf, Babam1,
Banf1, Bcas2, Bckdhb, Bmal1, Bola3, Bpgm, Btf3, C18h18orf32, C7h8orf82, Ca14, Casq1, Cav1, Cavin3, Ccng1, Cd74, Cdc42, Cdc50a, Chchd3, Cisd3, Clybl, Cmbl, Coa5, Col5a1, Col6a3, Cops9,
Coq10a, Coq7, Cox10, Cox14, Cox17, Cox18, Cox8b, Cpt2, Csde1, Ctnnal1, Cuta, Cxxc5, Dab2ip, Dcxr, Ddx24, Dnajc15, Dnpep, Doc2g, Dynll2, Dyrk2, Ehd4, Eln, Etfb, Fabp1, Fabp2,
Fads3, Fblim1, Fbxw5, Fh, Fhl2, Fth1, Fuom, G0s2, Gadd45gip1, Gars1, Gbe1, Gclm, Gda, Glod5, Gnb1, Gpc1, Gpx3, Grpel1, Gtf2h5, Hacd1, Hadh, Hccs, Hcfc1r1, Hhatl, HIAT1,
Hibadh, Hikeshi, Hmgn1, Hopx, Hrc, Hspa8, Hspe1, Id1, Id3, Idh3g, Igfbp5, Immt, Iqsec2, Isg20l1, Isyna1, Itgb1bp2, Itgbl1, Itpa, Kgd4, Pnp, Kmt2b, Kti12, Lamp1, Lamtor1, Lamtor2,
Laptm4b, Ldb3, Lgals1, Lias, Lmf2, LOC120102456, LOC685548, LOC690109, Ltbp4, Luc7l2, Macrod1, Mcee, Mcrip2, Mdh1, Mdh2, Med1, Mef2a, Mgp, Micos10, Mlip, Mmp2, Mpc1, Mpp1, Mrpl11, Mrpl15,
Mrpl16, Mrpl17, Mrpl18, Mrpl28, Mrpl30, Mrpl32, Mrpl4, Mrpl42, Mrpl43, Mrpl45, Mrpl53, Mrps12, Mrps16, Mrps18a, Mrps18b, Mrps23, Mrps24, Mrps25, Mrps30, Mrps31, Mrps33, Mrps35, Mrps9, Msrb1, Mtch2,
Myadm, Nap1l4, Ndufa10l1, Ndufa3, Ndufa5, Ndufaf3, Ndufaf8, Ndufb10, Ndufb11, Ndufb5, Ndufb7, Ndufb8, Ndufs2, Ndufs7, Nfib, Nme2, Nrep, Oxa1l, Oxr1, Pacc1, Pacsin2, Palm2akap2, Park7, Pcca, Pcolce,
Pdlim4, Pecr, Pgap6, Pkdcc, Pla2g5, Plekhf1, Plpp7, Pmm2, Pmvk, Popdc2, Postn, Ppa1, Ppp1ca, Ppp1r14c, Ppp1r18, Prkar1a, Prph, Prr14, Psma2, Psma4, Psma6, Psmb10, Psmb3, Psmb7, Psmd4,
Psme1, Rarres2, Rbpms2, RGD1563521, Rhoc, Rnf10, Rnf7, Rpl12, Rpl32, Rps10, Rps17, Rps20, Rrp7a, RT1-Da, Rtl8a, S100a4, Samm50, Sar1b, Schip1, Scn7a, Scp2, Sdhb, Serf2, Sgcb, Sh3bgr,
Sirt5, Sln, Sox18, Spink8, St3gal6, Stard7, Tagln, Tbca, Tcea3, Tcf4, Timm13, Timm23, Tle5, Tmcc2, Tmem126a, Tmem14c, Tmem256, Tmem38a, Tnni3, Tns1, Tpm1, Tppp3, Trap1, Trim72, Tsc22d4,
Tspan3, Tuba1b, Tubb4b, Ugp2, Unc119, Uqcc2, Uqcrc2, Uqcrh, Usp5, Vamp5, Vim, Vps29, Vwf, Wdr83os
